# CPC006 HT29 6H-dorsomorphin dihydrochloride-10.0

Organism: Homo sapiens
Source: Enrichr library LINCS L1000 Chem Pert
Set type: genes differentially expressed after treatment with a drug or compound
Resource: https://clue.io/

Up-regulated or higher (113):
AGER, AGPAT1, AGRN, AHCYL2, ALDH1A3, ALDH8A1, ALPG, AMDHD2, ANGPT2, ANKRD34C, ANXA2P2, APOOL, ARHGAP11A, ARHGAP33, ARHGAP35, ARL4C, ASCC1, ASS1, ATP2B1, ATP6V0A1, ATP6V0A2, ATXN10, BABAM2, BAHCC1, BCKDHB,
BCL6, BTBD3, C21orf91, C2orf72, CAPN9, CARMIL1, CCDC81, CCL17, CCND2, CCR1, CD24, CD44, CD55, CD84, CDC45, CDK17, CDK5RAP3, CEP68, CFP, CLDN7, CLU, CNPPD1, COPZ1, COX7C, CPA2,
CPNE6, CYP1A2, DECR2, DICER1, DOCK6, ECEL1, EN1, ENSA, ERAL1, ETF1, FGA, FGFR3, GTF2H2B, GYG1, HBB, HCK, HCRTR2, ICMT, IDH3B, IFT81, IL22RA1, ITGA4, ITGB4, JUN, LAMB4,
LDLRAP1, LHCGR, MAP2K2, MEIS3P1, MIA2, MTMR7, NBR1, NCR3, NOS2, NOTCH1, NOTCH2, NR2F6, NRP1, NRXN2, NTRK3, OLFML2B, PRKAR1A, PRKAR1B, PRPSAP2, PRR16, PTMA, RANBP9, RNF19B, RNPS1, RPAIN,
RPL28, RTN3, SASH3, SPATA6L, TBC1D1, TEFM, TGFB2, TNFRSF25, TSSK2, UTP14A, ZKSCAN4, ZNF443, ZNF512B

Down-regulated or lower (201):
AASS, ABCF2, ACAA1, ACAT1, ACTL7A, ADAM11, ADAM23, ADCK2, AICDA, AIF1, AKAP13, ALDH9A1, ALDOA, ALX3, AP3S2, APEH, APP, ARHGAP25, ARL1, ARPC2, ARSD, ASB1, ATP6V0A1, ATP8B4, AUH,
AUP1, B3GALT1, BBS9, BCAT2, BNC2, BNIP3L, BRD4, BSPRY, C12orf43, CA4, CACNA1I, CACNA2D1, CACNB3, CALM1, CAMK1G, CASKIN2, CASP3, CBR3, CCDC33, CCDC40, CCL5, CCN2, CCNT2, CCT8, CCZ1,
CD6, CD63, CDC42, CDH1, CDKN1C, CEP97, CERS6, CHD3, CHIC2, CHM, CHRNA5, CHTOP, CLEC16A, CLEC1B, CLN3, CMKLR1, COL5A1, COPB2, CPSF1, CRYZ, CSF3, CTF1, CTSD, CUL9, CYP27B1,
CYP4A11, CYP7B1, DAAM1, DAGLA, DALRD3, DAXX, DCAF8, DCP1A, DEGS1, DEPDC5, DHPS, DLEU1, DMAC2L, DNAJA3, DNAL4, DOC2B, DPP6, DYNLL1, EED, EGFR, EHMT1, EIF2B1, ELK4, EML3, EPHA3,
EPO, ERGIC3, FAM162A, FBXO9, FBXW12, FCGBP, FKBP4, FKSG49, FLOT1, FOXC2, GAD1, GADD45A, GFER, GGTLC2, GINS3, GLUD2, GNA12, GOSR1, GOSR2, GPATCH2, GPD2, GPX7, GRB10, GUK1, HAND2,
HDAC6, HOXD10, HROB, HSPH1, HTATSF1, ICAM3, IL16, IL6, IQGAP1, JADE2, JMJD6, KHDC4, KIAA0040, KIF14, KIF3B, KLF9, KPNA6, LHX1, LIPA, MAP2K5, MELK, MNAT1, MYO10, NNT, NOS3,
NOSIP, NPR1, NUS1P3, OR2W1, OXA1L, P4HTM, PCM1, PFKL, PGRMC1, PHGDH, PLAAT1, PLEKHH3, PLPBP, PLS3, PLSCR2, PLSCR4, PSMD10, PSMD2, PTPRA, RAB3GAP1, RALA, RECK, RFX5, RPN1, SEC61A2,
SGCB, SKIC2, SLC25A14, SLC29A1, SLC38A6, SLC38A7, SLC75A1, SMNDC1, SNHG20, SNTB2, SORBS3, SPAG7, SPICE1, SRPK3, STAT1, STAT3, STAT5B, SYPL1, TP53BP1, TRIB3, TSPAN3, TWF2, USP1, USP14, ZNF451,
ZNF586
